Set: BTC-MCF10A
Species: Homo sapiens
Database: Enrichr library LINCS L1000 Ligand Perturbations
Set type: genes differentially expressed after treatment with a ligand
Resource: https://clue.io/

Up-regulated or higher (161):
ELK3, H4C3, DTL, IARS1, RGS5, DNM1, UCHL5, CDKN3, DLC1, MCM10, LSM4, ITGA6, COQ8A, ZWILCH, PYCR1, MCM3, H2AX, POLA2, NUDT1, MSH2, EGR1, PLK1, CD44, TYMS, GINS2,
NPY, MAPK13, ODC1, IER3, ASF1B, SPRY2, FOXM1, KIF11, PIMREG, DLGAP5, S100A2, HJURP, CDC45, SRSF2, SMC1A, AURKA, SNRPG, CCNB2, CTSC, SMC2, RRM2, GAP43, MELK, DSCC1, KIF2C,
FAM171A1, GLIPR1, FEN1, AMD1, DUSP6, SNRPD1, SUV39H1, GUCY1A1, GINS1, RFC5, TSPAN8, HSP90AA1, UBE2N, MCM4, DKK1, DLK1, SPRY4, ITM2A, POLE2, TACC3, PRDX4, PHLDA1, CD24, FANCI, HOMER1,
RAD51, CDC6, PEG3, RPA3, EZH2, GNAS, LAPTM4B, CXCL8, RGS4, CYTL1, DHRS2, PSPH, ZWINT, PBK, GPR88, TPX2, PCLAF, PTTG1, FABP5, CIT, NCAPG, CENPN, NCAPH, TUBB, UBE2C,
CD69, PSMA7, ATAD2, PHGDH, BRCA1, PGC, CCNA2, MYBL2, TRA2B, TESC, UBQLN2, SCD, PRKCB, SHC1, PPIF, SPC25, NME1, KIF20A, CKS2, GOLT1B, VRK1, LPL, SRSF3, SRSF7, GGH,
FOSL1, SRM, MCM2, EBP, PRSS2, CDCA8, PRMT1, LAMP5, MAD2L1, SNRPB, PDE3B, CTPS1, PSME3, TMPO, CDC7, VSNL1, CDC25A, JADE2, TEX10, CSE1L, TRIP13, IDI1, RUVBL1, BIRC5, SERPINE2,
NT5DC2, LCN2, RFC3, TK1, CENPU, EGR3, CDK1, DUT, C1QBP, MRPL20, LSM6

Down-regulated or lower (148):
TNS3, NRIP1, CLU, HSPB8, MUC1, MXRA5, KLF5, ANXA9, BLVRB, FBLN1, SLC30A1, SOX4, KRT15, CFD, PDZK1IP1, DEPP1, ID4, CDK5RAP3, BASP1, VAT1, AHNAK2, RARRES1, LXN, EFNA1, H2AC6,
SYT17, FXR1, TXNRD1, SULF1, PBX1, MTMR11, NUPR1, GLUL, NPIPB3, MME, ABCA1, SERINC5, TMEM47, ANKRD10, SCUBE2, ABCG2, SLC67A1, HEBP1, CRIP1, IRF8, CTBP2, IL6R, DLG5, GBP2, BTG1,
CDH1, GSN, PDE4C, DUSP3, DAB2, ACKR3, CHST1, FXYD3, PBXIP1, FOXO4, SLC35F2, TFAP2A, GRB7, GDPD5, HBP1, HTATIP2, MTA1, N4BP2L2, GPM6B, HSPA6, GABARAPL1, TPM2, IRS2, EFEMP1, CAMLG,
SMPDL3A, TSC22D3, ST6GAL1, YPEL5, RND3, TRIM29, TGFB2, SYBU, SLC1A1, RIOK3, CDK14, TNFAIP2, MID1, BCL6, MTSS1, PID1, NDRG1, IL13RA1, P4HTM, STAT3, SIK1, CPA3, CDKN1B, SULT1A1, HMG20B,
PACSIN2, CDIPT, H2BC5, TNFSF10, APOD, MMP12, TTC39A, FGFR2, SULT1A2, PAWR, LPP, NISCH, GAS6, COBL, STON1, TACC2, MYCL, ALDH2, NOTCH1, AHNAK, SPINT1, RAB4A, SLC7A7, PLXNB2, GPRC5B,
IRF7, ADM, GATA3, WSB1, MVP, CEACAM5, LTBP1, HOOK2, GSDMB, NFE2L1, DNAJB2, JAG2, CEBPA, SLC2A3, PSAP, IGFBP3, TFAP2C, SAT1, SYNE2, ADAM28, RNASE4, RBM34, IRF9
